CPC007 A375 6H-ncgc00183247-01-10.0
Homo sapiens, Enrichr library LINCS L1000 Chem Pert

Set type: genes differentially expressed after treatment with a drug or compound
Resource: https://clue.io/

Up-regulated or higher (81):
- AASS (aminoadipate-semialdehyde synthase)
- ADAM10 (ADAM metallopeptidase domain 10)
- ADGRG1 (adhesion G protein-coupled receptor G1)
- AGTR1 (angiotensin II receptor type 1)
- AGTR2 (angiotensin II receptor type 2)
- AKAP8 (A-kinase anchoring protein 8)
- ALDH3A2 (aldehyde dehydrogenase 3 family member A2)
- ALDH7A1 (aldehyde dehydrogenase 7 family member A1)
- ALOX5AP (arachidonate 5-lipoxygenase activating protein)
- AMIGO2 (adhesion molecule with Ig like domain 2)
- ANXA2P2 (annexin A2 pseudogene 2)
- AOX1 (aldehyde oxidase 1)
- APOOL (apolipoprotein O like)
- ARHGEF6 (Rac/Cdc42 guanine nucleotide exchange factor 6)
- ARID1A (AT-rich interaction domain 1A)
- ATF7IP (activating transcription factor 7 interacting protein)
- ATP6V0E2 (ATPase H+ transporting V0 subunit e2)
- B3GNT1
- BABAM2 (BRISC and BRCA1 A complex member 2)
- BBS7 (Bardet-Biedl syndrome 7)
- BCL11A (BCL11 transcription factor A)
- BLNK (B cell linker)
- BLOC1S1 (biogenesis of lysosomal organelles complex 1 subunit 1)
- BMP3 (bone morphogenetic protein 3)
- CADM4 (cell adhesion molecule 4)
- CALU (calumenin)
- CCDC33 (coiled-coil domain containing 33)
- CCR9 (C-C motif chemokine receptor 9)
- CD164 (CD164 molecule)
- CD55 (CD55 molecule (Cromer blood group))
- CDH6 (cadherin 6)
- COCH (cochlin)
- CSHL1 (chorionic somatomammotropin hormone like 1)
- CSPP1 (centrosome and spindle pole associated protein 1)
- CTSL (cathepsin L)
- CXCR5 (C-X-C motif chemokine receptor 5)
- DCP1A (decapping mRNA 1A)
- DGCR6L (DiGeorge syndrome critical region gene 6 like)
- DOCK9 (dedicator of cytokinesis 9)
- DPM3 (dolichyl-phosphate mannosyltransferase subunit 3, regulatory)
- DPP3 (dipeptidyl peptidase 3)
- DPT (dermatopontin)
- DR1 (down-regulator of transcription 1)
- FMO2 (flavin containing dimethylaniline monoxygenase 2)
- FUT9 (fucosyltransferase 9)
- H4C4 (H4 clustered histone 4)
- HESX1 (HESX homeobox 1)
- HNRNPDL (heterogeneous nuclear ribonucleoprotein D like)
- HNRNPH2 (heterogeneous nuclear ribonucleoprotein H2)
- IL17RC (interleukin 17 receptor C)
- IL1R1 (interleukin 1 receptor type 1)
- ITSN2 (intersectin 2)
- KAZALD1 (Kazal type serine peptidase inhibitor domain 1)
- KCNH6 (potassium voltage-gated channel subfamily H member 6)
- KIAA0509
- LAX1 (lymphocyte transmembrane adaptor 1)
- LGI1 (leucine rich glioma inactivated 1)
- MACROH2A1 (macroH2A.1 histone)
- MPC2 (mitochondrial pyruvate carrier 2)
- MYOZ2 (myozenin 2)
- NFIB (nuclear factor I B)
- NOSIP (nitric oxide synthase interacting protein)
- NOX4 (NADPH oxidase 4)
- NPM1 (nucleophosmin 1)
- NRF1 (nuclear respiratory factor 1)
- NRSN2 (neurensin 2)
- NRTN (neurturin)
- NUBP2 (NUBP iron-sulfur cluster assembly factor 2, cytosolic)
- OGT (O-linked N-acetylglucosamine (GlcNAc) transferase)
- OR10J1 (olfactory receptor family 10 subfamily J member 1)
- PLA2G15 (phospholipase A2 group XV)
- PRKAR1A (protein kinase cAMP-dependent type I regulatory subunit alpha)
- PRKAR1B (protein kinase cAMP-dependent type I regulatory subunit beta)
- PROM1 (prominin 1)
- PTMA (prothymosin alpha)
- RASA1 (RAS p21 protein activator 1)
- RFPL2 (ret finger protein like 2)
- SIGLEC8 (sialic acid binding Ig like lectin 8)
- SPICE1 (spindle and centriole associated protein 1)
- TCP10L3 (t-complex 10 like 3 (pseudogene))
- VIPAS39 (VPS33B interacting protein, apical-basolateral polarity regulator, spe-39 homolog)

Down-regulated or lower (55):
- ACKR4 (atypical chemokine receptor 4)
- ADAMTS2 (ADAM metallopeptidase with thrombospondin type 1 motif 2)
- ADM (adrenomedullin)
- AHI1 (Abelson helper integration site 1)
- ALDOA (aldolase, fructose-bisphosphate A)
- AOPEP (aminopeptidase O (putative))
- ARHGAP33 (Rho GTPase activating protein 33)
- ASMT (acetylserotonin O-methyltransferase)
- ATP2B1 (ATPase plasma membrane Ca2+ transporting 1)
- ATP8B2 (ATPase phospholipid transporting 8B2)
- BID (BH3 interacting domain death agonist)
- BLMH (bleomycin hydrolase)
- CACNA1C (calcium voltage-gated channel subunit alpha1 C)
- CASKIN2 (CASK interacting protein 2)
- CCP110 (centriolar coiled-coil protein 110)
- CDC40 (cell division cycle 40)
- CDK1 (cyclin dependent kinase 1)
- CEP83 (centrosomal protein 83)
- COQ8A (coenzyme Q8A)
- CORO1A (coronin 1A)
- CTSE (cathepsin E)
- CYLD (CYLD lysine 63 deubiquitinase)
- DSG2 (desmoglein 2)
- ELAVL1 (ELAV like RNA binding protein 1)
- ERAP1 (endoplasmic reticulum aminopeptidase 1)
- FADS3 (fatty acid desaturase 3)
- FGFR3 (fibroblast growth factor receptor 3)
- GINS3 (GINS complex subunit 3)
- GRB10 (growth factor receptor bound protein 10)
- HBB (hemoglobin subunit beta)
- HEMK1 (HemK methyltransferase 1, mitochondrial release factors N(5)-glutamine)
- HGF (hepatocyte growth factor)
- ID2 (inhibitor of DNA binding 2)
- LRP10 (LDL receptor related protein 10)
- MAPKAPK2 (MAPK activated protein kinase 2)
- MISP (mitotic spindle positioning)
- MPC1 (mitochondrial pyruvate carrier 1)
- NIPSNAP1 (nipsnap homolog 1)
- NOP14-AS1 (NOP14 antisense RNA 1)
- NPRL3 (NPR3 like, GATOR1 complex subunit)
- NUS1P3 (NUS1 pseudogene 3)
- POLR1HASP (POLR1H antisense, pseudogene)
- PPP2R5B (protein phosphatase 2 regulatory subunit B'beta)
- PTPN21 (protein tyrosine phosphatase non-receptor type 21)
- RECK (reversion inducing cysteine rich protein with kazal motifs)
- SFI1 (SFI1 centrin binding protein)
- SFN (stratifin)
- SMC4 (structural maintenance of chromosomes 4)
- TARBP1 (tRNA guanosine 2 -O-methyltransferase TARBP1)
- TBPL1 (TATA-box binding protein like 1)
- TXNRD1 (thioredoxin reductase 1)
- XPNPEP1 (X-prolyl aminopeptidase 1)
- ZNF839 (zinc finger protein 839)
- ZNF93 (zinc finger protein 93)
- ZP2 (zona pellucida glycoprotein 2)
